# CPC006 RMGI 6H-BRD-K56343971-10.0

Organism: Homo sapiens
Source: Enrichr library LINCS L1000 Chem Pert
Set type: genes differentially expressed after treatment with a drug or compound
Resource: https://clue.io/

Up-regulated or higher (98):
- ZNF783 (zinc finger protein 783)
- PODXL (podocalyxin like)
- EGFR (epidermal growth factor receptor)
- SNCA (synuclein alpha)
- ASRGL1 (asparaginase and isoaspartyl peptidase 1)
- EBP (EBP cholestenol delta-isomerase)
- NOS3 (nitric oxide synthase 3)
- RFX1 (regulatory factor X1)
- RHOV (ras homolog family member V)
- MNAT1 (MNAT1 component of CDK activating kinase)
- RFPL2 (ret finger protein like 2)
- AKR1C1 (aldo-keto reductase family 1 member C1)
- BCL7A (BAF chromatin remodeling complex subunit BCL7A)
- ARHGAP35 (Rho GTPase activating protein 35)
- CHML (CHM like Rab escort protein)
- ATP5PO (ATP synthase peripheral stalk subunit OSCP)
- SIKE1 (suppressor of IKBKE 1)
- C6orf62 (chromosome 6 open reading frame 62)
- PPP2R5A (protein phosphatase 2 regulatory subunit B'alpha)
- GCAT (glycine C-acetyltransferase)
- CNOT8 (CCR4-NOT transcription complex subunit 8)
- GNAI3 (G protein subunit alpha i3)
- C5 (complement C5)
- ARFRP1 (ARF related protein 1)
- CDC42SE1 (CDC42 small effector 1)
- SLC38A6 (solute carrier family 38 member 6)
- BABAM2 (BRISC and BRCA1 A complex member 2)
- CD8B (CD8 subunit beta)
- DPT (dermatopontin)
- PPIG (peptidylprolyl isomerase G)
- RETREG2 (reticulophagy regulator family member 2)
- CCDC92 (coiled-coil domain containing 92)
- ATP9A (ATPase phospholipid transporting 9A)
- DKK3 (dickkopf Wnt signaling pathway inhibitor 3)
- MKNK1 (MAPK interacting serine/threonine kinase 1)
- S100A13 (S100 calcium binding protein A13)
- BLOC1S1 (biogenesis of lysosomal organelles complex 1 subunit 1)
- BAHD1 (bromo adjacent homology domain containing 1)
- NRTN (neurturin)
- DDX42 (DEAD-box helicase 42)
- PPP1R14B (protein phosphatase 1 regulatory inhibitor subunit 14B)
- ANK2 (ankyrin 2)
- TRIM13 (tripartite motif containing 13)
- DRD1 (dopamine receptor D1)
- BCAP29 (B cell receptor associated protein 29)
- FMO2 (flavin containing dimethylaniline monoxygenase 2)
- DENND4A (DENN domain containing 4A)
- ARID1A (AT-rich interaction domain 1A)
- CRISP1 (cysteine rich secretory protein 1)
- CPS1 (carbamoyl-phosphate synthase 1)
- CLEC11A (C-type lectin domain containing 11A)
- DDX19A (DEAD-box helicase 19A)
- DHRS12 (dehydrogenase/reductase 12)
- FAM184A (family with sequence similarity 184 member A)
- PODNL1 (podocan like 1)
- HESX1 (HESX homeobox 1)
- DSP (desmoplakin)
- ZNF862 (zinc finger protein 862)
- ZNF821 (zinc finger protein 821)
- CCNC (cyclin C)
- CCHCR1 (coiled-coil alpha-helical rod protein 1)
- DDX60 (DExD/H-box helicase 60)
- EHD1 (EH domain containing 1)
- ASMTL (acetylserotonin O-methyltransferase like)
- ZNF83 (zinc finger protein 83)
- SPPL2B (signal peptide peptidase like 2B)
- COL1A1 (collagen type I alpha 1 chain)
- FGFR2 (fibroblast growth factor receptor 2)
- CD7 (CD7 molecule)
- DUSP3 (dual specificity phosphatase 3)
- JUN (Jun proto-oncogene, AP-1 transcription factor subunit)
- CALY (calcyon neuron specific vesicular protein)
- ATP2C1 (ATPase secretory pathway Ca2+ transporting 1)
- ZNHIT3 (zinc finger HIT-type containing 3)
- ELK1 (ETS transcription factor ELK1)
- ARPP19 (cAMP regulated phosphoprotein 19)
- NALF2 (NALCN channel auxiliary factor 2)
- PLXNA1 (plexin A1)
- NRSN2 (neurensin 2)
- ZNHIT2 (zinc finger HIT-type containing 2)
- FOXJ3 (forkhead box J3)
- APOE (apolipoprotein E)
- GLUD2 (glutamate dehydrogenase 2)
- GRID2 (glutamate ionotropic receptor delta type subunit 2)
- COPS8 (COP9 signalosome subunit 8)
- EPOR (erythropoietin receptor)
- ERBB3 (erb-b2 receptor tyrosine kinase 3)
- SSTR3 (somatostatin receptor 3)
- ZNHIT6 (zinc finger HIT-type containing 6)
- AGK (acylglycerol kinase)
- COQ8A (coenzyme Q8A)
- PHKB (phosphorylase kinase regulatory subunit beta)
- XPO7 (exportin 7)
- B4GALT3 (beta-1,4-galactosyltransferase 3)
- ANGPT2 (angiopoietin 2)
- ARMH3 (armadillo like helical domain containing 3)
- OPLAH (5-oxoprolinase, ATP-hydrolysing)
- CDC14B (cell division cycle 14B)

Down-regulated or lower (57):
- ABCA5 (ATP binding cassette subfamily A member 5)
- ABCG1 (ATP binding cassette subfamily G member 1)
- ACKR4 (atypical chemokine receptor 4)
- ADCY1 (adenylate cyclase 1)
- ANKRA2 (ankyrin repeat family A member 2)
- APBB2 (amyloid beta precursor protein binding family B member 2)
- ATOSB (atos homolog B)
- ATP5MG (ATP synthase membrane subunit g)
- BBS9 (Bardet-Biedl syndrome 9)
- BEX4 (brain expressed X-linked 4)
- BIRC3 (baculoviral IAP repeat containing 3)
- BPIFA1 (BPI fold containing family A member 1)
- C2CD3 (C2 domain containing 3 centriole elongation regulator)
- CACNA1I (calcium voltage-gated channel subunit alpha1 I)
- CADM4 (cell adhesion molecule 4)
- CCL8 (C-C motif chemokine ligand 8)
- CD40 (CD40 molecule)
- CD80 (CD80 molecule)
- CEBPZ (CCAAT enhancer binding protein zeta)
- CLTB (clathrin light chain B)
- CNOT4 (CCR4-NOT transcription complex subunit 4)
- CYP4A11 (cytochrome P450 family 4 subfamily A member 11)
- DNAJC1 (DnaJ heat shock protein family (Hsp40) member C1)
- DTNA (dystrobrevin alpha)
- EML3 (EMAP like 3)
- GAPDH (glyceraldehyde-3-phosphate dehydrogenase)
- HAVCR1 (hepatitis A virus cellular receptor 1)
- ID4 (inhibitor of DNA binding 4)
- ILF3 (interleukin enhancer binding factor 3)
- IMPG1 (interphotoreceptor matrix proteoglycan 1)
- INSL3 (insulin like 3)
- ITIH4 (inter-alpha-trypsin inhibitor heavy chain 4)
- ITSN1 (intersectin 1)
- JMJD7 (jumonji domain containing 7)
- KHDRBS3 (KH RNA binding domain containing, signal transduction associated 3)
- LAMP2 (lysosome associated membrane protein 2)
- LAMP5 (lysosome associated membrane protein 5)
- LOC100499177
- MBD2 (methyl-CpG binding domain protein 2)
- MBNL1 (muscleblind like splicing regulator 1)
- NR3C2 (nuclear receptor subfamily 3 group C member 2)
- OR2W1 (olfactory receptor family 2 subfamily W member 1)
- OTOF (otoferlin)
- PACRG (parkin coregulated)
- PCLAF (PCNA clamp associated factor)
- PNLIPRP2 (pancreatic lipase related protein 2 (gene/pseudogene))
- PRDX6 (peroxiredoxin 6)
- PRKG1 (protein kinase cGMP-dependent 1)
- RB1 (RB transcriptional corepressor 1)
- RBMS1 (RNA binding motif single stranded interacting protein 1)
- SHTN1 (shootin 1)
- TBC1D1 (TBC1 domain family member 1)
- TBPL1 (TATA-box binding protein like 1)
- TCF20 (transcription factor 20)
- TLE6 (TLE family member 6, subcortical maternal complex member)
- TMEM109 (transmembrane protein 109)
- ZNF407 (zinc finger protein 407)
